Phenytoin (sodium)_HEC-1-A
Homo sapiens, Harmonizome dataset Tahoe Therapeutics Tahoe 100M Perturbation Atlas

Phenytoin (sodium) perturbation in HEC-1-A cell line (Tahoe Therapeutics)

Set type: drug perturbation
Association: gene-drug perturbation associations by differential expression of gene following drug perturbation
Measurement: gene expression by RNA-seq

Increased expression (100):
PLEC, SMAD3, HNRNPA2B1, FNDC3B, AGAP1, FLNA, HSPA5, MYH9, ANKRD11, UBE2E2, ANKRD10, ABTB2, ITPR3, DYRK1A, PLEKHB2, ZFAND3, MPRIP, ACTN4, IARS1, KDM6A, AFDN, EEF1A1, HIVEP2, APP, CTBP2,
VCL, EPB41L2, EIF4H, WWC1, PRRC2B, PPP1R15A, CTNNA1, MICAL3, PACSIN2, WDR43, HNRNPH1, SEPTIN9, DSCAML1, RPL3, TRIM2, DDX3X, PTK2, ANKRD17, EWSR1, ZNF644, YWHAG, ANXA11, HNRNPC, SPTAN1, TNFAIP2,
CNOT1, HNRNPU, SRSF1, OGT, PSD3, NEDD4L, DNAJC3, ZSWIM6, TBL1XR1, RANBP2, MACF1, ACACA, ARIH1, TJP1, ANKRD36, FXR1, MTMR3, WWTR1, LRRFIP2, CSNK1A1, YAP1, GLS2, PLCB4, GNB1, NCOR2,
GPR39, SHANK2, DOCK1, IMMP2L, EIF4G1, TNFRSF10B, SVIL, OSBPL10, CUL3, CLIP2, EHMT1, STC2, PPP6R3, LARP4B, SPTBN1, CMSS1, DHX9, SFPQ, ESRP1, BHLHE40, MYO5B, NCKAP1, ZC3HAV1, TBC1D22A, PUM1

Decreased expression (100):
MT2A, GAPDH, FTL, ACTG1, B2M, TOP2A, RPS19, HSP90AA1, TMSB10, RPS6, PTMA, RPL12, P4HA1, HSP90B1, RPL35A, ENO1, ZFP36L1, RPS8, PABPC1, RPL19, RPL32, MT1X, RPLP1, RPL35, S100A9,
NUCKS1, TPI1, CBX3, RPL23, EGR1, ARL6IP1, RPLP0, RPS12, S100A6, RPL18, PGK1, SEPTIN7, LDHA, NDRG1, SMC4, KTN1, POTEF, CDCP1, TPM4, HSP90AB1, PKM, HMGA1, BPTF, S100A10, GSTP1,
YBX1, GNAS, RPL36, HSPD1, RPL34, RPS3, PFN1, ERO1A, RPS14, CALM1, TUBA1B, RPL9, RPS27, RPLP2, AXL, RPL31, WASF2, ANLN, FOSL1, PRKRIP1, RPL11, RBPJ, PSMA7, CCND1, RPL26,
RPS5, CCNI, LMAN1, DARS1, RACK1, DSG2, MYL12B, PERP, MKI67, TPT1, EIF5B, MYADM, UQCRB, RPL8, DCBLD2, APLP2, PPDPF, ANKRD12, SMARCC1, BBX, MIS18BP1, TUBB4B, MYL12A, IRS2, NKTR
